# MGS2 Murine 8wk gastroc and quad mdx v ctl PMID 11823445

Organism: Mus musculus
Source: Enrichr library SysMyo Muscle Gene Sets
Set type: genes differentially expressed in disease samples or models against controls
Resource: http://sys-myo.rhcloud.com/

Down-regulated or lower (6):
Abcb4, AC151712.4, Cmbl, Gdap1, Mstn, Wnk2

Study: PMID:11823445
